BRD-A50675702_-666_MCF7_24.0_h_10.0_um
Homo sapiens, Harmonizome dataset LINCS L1000 CMAP Signatures of Differentially Expressed Genes for Small Molecules

Set type: small molecule perturbation
Association: gene-small molecule associations by differential expression of gene following small molecule perturbation
Measurement: gene expression by L1000 assay

Increased expression (40):
- KLK10 (kallikrein related peptidase 10)
- SCGB2A1 (secretoglobin family 2A member 1)
- SEMA5A (semaphorin 5A)
- LCN2 (lipocalin 2)
- IGFBP4 (insulin like growth factor binding protein 4)
- VAT1 (vesicle amine transport 1)
- NEBL (nebulette)
- SHMT2 (serine hydroxymethyltransferase 2)
- SPRED2 (sprouty related EVH1 domain containing 2)
- CDH11 (cadherin 11)
- PHGDH (phosphoglycerate dehydrogenase)
- CLIC4 (CLIC family member 4)
- WARS1 (tryptophanyl-tRNA synthetase 1)
- FHL2 (four and a half LIM domains 2)
- CHAC1 (ChaC glutathione specific gamma-glutamylcyclotransferase 1)
- PCK2 (phosphoenolpyruvate carboxykinase 2, mitochondrial)
- ATF3 (activating transcription factor 3)
- ASNS (asparagine synthetase (glutamine-hydrolyzing))
- GAA (alpha glucosidase)
- DUSP4 (dual specificity phosphatase 4)
- MOCOS (molybdenum cofactor sulfurase)
- ATP6V1D (ATPase H+ transporting V1 subunit D)
- QPCT (glutaminyl-peptide cyclotransferase)
- GDF15 (growth differentiation factor 15)
- PSAT1 (phosphoserine aminotransferase 1)
- EIF4EBP1 (eukaryotic translation initiation factor 4E binding protein 1)
- SMAD3 (SMAD family member 3)
- SLC7A11 (solute carrier family 7 member 11)
- GARS1 (glycyl-tRNA synthetase 1)
- SLC1A5 (solute carrier family 1 member 5)
- SCGB1D2 (secretoglobin family 1D member 2)
- UGT2B28 (UDP glucuronosyltransferase family 2 member B28)
- VEGFA (vascular endothelial growth factor A)
- PRSS23 (serine protease 23)
- TNS3 (tensin 3)
- DDIT4 (DNA damage inducible transcript 4)
- GPM6B (glycoprotein M6B)
- SCNN1A (sodium channel epithelial 1 subunit alpha)
- SLC7A5 (solute carrier family 7 member 5)
- TSC22D3 (TSC22 domain family member 3)

Decreased expression (21):
CDK6, DDX17, EFNB2, ENC1, EVL, FABP5, FOLR1, GHR, H1-2, H2BC12, H2BC12L, H2BC6, H2BC7, H2BC9, HLA-DQA1, IGHD, IGHM, LTF, PIN1, SC5D, TUBA4A
